Set: LJP005 HCC515 24H-GSK-1059615-1.11
Species: Homo sapiens
Database: Enrichr library LINCS L1000 Chem Pert
Set type: genes differentially expressed after treatment with a drug or compound
Resource: https://clue.io/

Up-regulated or higher (28):
- ABHD4 (abhydrolase domain containing 4, N-acyl phospholipase B)
- ARL6IP5 (ARF like GTPase 6 interacting protein 5)
- ATP6V1D (ATPase H+ transporting V1 subunit D)
- C1QA (complement C1q A chain)
- CCDC92 (coiled-coil domain containing 92)
- CCNG2 (cyclin G2)
- CDKN1B (cyclin dependent kinase inhibitor 1B)
- CXCL13 (C-X-C motif chemokine ligand 13)
- DDX3Y (DEAD-box helicase 3 Y-linked)
- EIF1AY (eukaryotic translation initiation factor 1A Y-linked)
- H2AC6 (H2A clustered histone 6)
- H2BC5 (H2B clustered histone 5)
- HDAC6 (histone deacetylase 6)
- HGSNAT (heparan-alpha-glucosaminide N-acetyltransferase)
- IFI6 (interferon alpha inducible protein 6)
- IRF9 (interferon regulatory factor 9)
- LAMP1 (lysosome associated membrane protein 1)
- MAGED1 (MAGE family member D1)
- NEBL (nebulette)
- NPR3 (natriuretic peptide receptor 3)
- OPN3 (opsin 3)
- PAWR (pro-apoptotic WT1 regulator)
- PDGFC (platelet derived growth factor C)
- RPS4Y1 (ribosomal protein S4 Y-linked 1)
- SCNN1A (sodium channel epithelial 1 subunit alpha)
- SH3BGRL (SH3 domain binding glutamate rich protein like)
- SYT1 (synaptotagmin 1)
- TNS3 (tensin 3)

Down-regulated or lower (50):
- ABHD6 (abhydrolase domain containing 6, acylglycerol lipase)
- ADRB2 (adrenoceptor beta 2)
- AEBP1 (AE binding protein 1)
- AGT (angiotensinogen)
- AK4 (adenylate kinase 4)
- AQP3 (aquaporin 3 (Gill blood group))
- BCAT1 (branched chain amino acid transaminase 1)
- BNIP3 (BCL2 interacting protein 3)
- CCL2 (C-C motif chemokine ligand 2)
- CCND2 (cyclin D2)
- CDC25A (cell division cycle 25A)
- CDC6 (cell division cycle 6)
- DTL (denticleless E3 ubiquitin protein ligase adapter)
- EIF4A1 (eukaryotic translation initiation factor 4A1)
- EIF5 (eukaryotic translation initiation factor 5)
- ESR1 (estrogen receptor 1)
- FABP1 (fatty acid binding protein 1)
- FABP7 (fatty acid binding protein 7)
- FGFR3 (fibroblast growth factor receptor 3)
- FST (follistatin)
- GCH1 (GTP cyclohydrolase 1)
- GLDC (glycine decarboxylase)
- GNA15 (G protein subunit alpha 15)
- GOLGA8A (golgin A8 family member A)
- GPC3 (glypican 3)
- HAL (histidine ammonia-lyase)
- HLA-DQA1 (major histocompatibility complex, class II, DQ alpha 1)
- HSPB8 (heat shock protein family B (small) member 8)
- IFRD2 (interferon related developmental regulator 2)
- IGFBP1 (insulin like growth factor binding protein 1)
- IGFBP3 (insulin like growth factor binding protein 3)
- IGFBP5 (insulin like growth factor binding protein 5)
- IL13RA2 (interleukin 13 receptor subunit alpha 2)
- IL6R (interleukin 6 receptor)
- KLF4 (KLF transcription factor 4)
- MAPK13 (mitogen-activated protein kinase 13)
- OLFM1 (olfactomedin 1)
- PDE4B (phosphodiesterase 4B)
- PPIF (peptidylprolyl isomerase F)
- PSPH (phosphoserine phosphatase)
- RFC2 (replication factor C subunit 2)
- SCGB2A2 (secretoglobin family 2A member 2)
- STAR (steroidogenic acute regulatory protein)
- STC1 (stanniocalcin 1)
- TFRC (transferrin receptor)
- THBD (thrombomodulin)
- TLR4 (toll like receptor 4)
- TUBB6 (tubulin beta 6 class V)
- TYRP1 (tyrosinase related protein 1)
- XIST (X inactive specific transcript)
